Organism: Homo sapiens
Source: CM4AI KOLF21J CRISPRi Gene Perturbation Atlas, Harmonizome

Up-regulated genes (239):
ACSL3 ADGRA1 ADORA3 AFAP1L1 AGMAT ALDH3B1 AMIGO3 ANKRD30B AOC1 APOL3 AQP7B ARHGDIA ARMCX5-GPRASP2 AWAT1 BMP8A BRINP3 C2orf78 C7 CALHM5 CARD9 CCR3 CCR9 CD276 CD52 CERS3
CFAP107 CFAP276 CFAP97D2 CLEC9A CLRN1 CLUL1 CLXN COL20A1 COQ4 CRYBA1 CSAG1 CSDC2 CSNK2A3 CTSO CTTN CTXND2 CXCL14 DDN DDX60L DNHD1 DQX1 EFCC1 ELOVL4 ERFE ERVV-1
ERVW-1 ETAA1 ETV7 F7 F8A1 FAM131C FER1L5 FMO2 FNDC11 FNDC9 FOXA2 FREM2 FSD2 GABRE GARIN1A GBX1 GDNF GLUD2 GMCL2 GOLGA8R GPR150 GPR20 GPR6 GREM1 GRIPAP1
GSTT2 GSTT2B GTF2H5 HBM HDAC8 HGD HHEX HRCT1 IL12A IL40 IMPG2 INA INHBB INHBE IRAG2 ISY1 ITGB2 IZUMO4 JADE1 JTB KCNA7 KDM2A KLF1 KLHDC1 KLHL24
KLRF1 LEF1 LMAN2L LOC114841035 LRRC10B LRRC32 LRRN4 LY6H LY6L LYL1 MAEL MAP10 MAPK11 MAS1 MEPE MGA MOK MRC1 MYO1G NANOS3 NECTIN4 NKPD1 NOTUM NPAP1 NPIPA9
NTSR2 NUP188 NUTM2E OOSP3 OPRL1 OR1C1 ORM2 OTOS P4HA1 PARP3 PAX7 PCDH1 PCDHGA9 PCDHGB4 PDC PDF PDGFRL PGPEP1 PHC3 PHOSPHO1 PIWIL3 PLIN3 PLPPR1 PODXL POU2F3
PRB4 PRDM1 PROB1 PROKR2 PRSS51 PTCHD3 PTGR3 PTGS1 PTH2 PTTG2 RAB44 RAD21L1 RAMP3 RBM24 REELD1 RGPD4 RNF5 RXFP2 S1PR2 SART1 SAXO4 SCML4 SEPTIN12 SEPTIN9 SIGLEC15
SLC31A2 SLC38A3 SLC51B SLC5A9 SLC6A7 SLC7A8 SLC8A3 SMC4 SMIM38 SMLR1 SMPD1 SPAG8 SPINK4 SPON1 STEAP4 STK31 STMND1 SUN3 SYCP2L SYNGR4 SYT5 TAS2R10 TAS2R46 TBPL2 TCEA3
TEKT5 TEX13B TEX46 TGFB1 THEM5 THPO THSD8 TIGIT TLR5 TM4SF19 TMC8 TMEM271 TMEM275 TPPP TRIM16 TRIM31 TRIM52 TRIOBP TSKS TSLIG3B TSPAN16 TSPYL2 TTLL7 TUBA8 TUBB8
UCN ULBP3 VPS37A VXN XRCC6 YIPF7 ZBTB2 ZCCHC12 ZNF575 ZNF608 ZNF655 ZNF8 ZNF827 ZNF99

Silenced gene: ADCY5
